# Small-Molecule-Based Genome G4 Potential GSE109369 1

Organism: Homo sapiens
Source: Enrichr library RNAseq Automatic GEO Signatures Human
Set type: genes differentially expressed between conditions of a GEO RNA-seq study

Up-regulated or higher (250):
NEDD4L, TRIM16L, ADCY7, IGF1R, EML6, NEK6, TRIP10, LRRC37A15P, GFY, ABCC8, XKR5, CDC42BPB, GOLGA6L5P, BNC2, TOX, IRS1, SNTB1, PHLDA3, FOXO6, EGR3, OBSCN, PARM1, MAP3K10, CRHBP, RP11-515E23.1,
CCDC162P, ADCY6, YEATS2, PTPN12, ULK2, PLXND1, BTBD2, NOTUM, CDH10, SOX8, ATP1A3, CREG2, RP11-705C15.2, SEPTIN4, MAPK15, PCDH1, KSR1, RP11-231P20.2, GIT1, SPECC1L-ADORA2A, RUNX3, CASKIN1, KLK10, AC090498.1, PLEKHG4B,
SLC25A42, SLC4A5, ELFN2, ID2, PTK2B, FAM47E-STBD1, TMEM92, TBC1D2B, PDE10A, KCNIP2, TAF5, CASZ1, PIK3IP1, MTRNR2L1, RP11-156P1.2, ACE2, SLC44A3, MID2, CPXM1, TLX3, NAB2, CATSPERG, ABHD14B, BRSK2, CELSR2,
PTPN3, GOLGA8H, FRMD5, LST1, ONECUT2, WNT10B, LDB1, RP11-235E17.5, ARHGEF10L, ARHGAP32, CIMAP1D, PARP8, IL2RB, RBKS, CRTAC1, MAMLD1, CCDC141, ADGRB3, SEMA5A, PPP1R9B, PRTN3, SMARCC2, FSBP, ORAI2, HPCAL4,
RPL12P16, FAM131B, RHCE, MYOM3, TMEM38A, HMGB1P5, TSC22D3, DGCR6, TGIF2-RAB5IF, C1QL1, CHRNA4, TRPV2, ATP2B4, HBA1, LAMC3, ARHGAP11B, STON2, RILPL2, SIPA1L2, RP11-564D11.3, NAPSB, SEPTIN3, ATP1A2, SH2D2A, LRRC37BP1,
HOXA1, SH2D5, CEP126, GNAZ, AHDC1, ZNF345, USP32, HBEGF, FMN2, CAMKK1, SCRN1, F8A1, MVP, EFNA2, SH3BP2, GOLGA6L10, AC125232.1, KCNF1, PCNX2, MOB3C, FABP3, OTUD7A, CCM2L, RREB1, PHF21B,
KIAA1671, C1orf56, CARM1, MARF1, RPS4XP5, FBLIM1, ABI2, AKAP12, APOBEC3D, PURG, RAPH1, RP11-434D2.9, ITPR1, WWC1, KCNJ10, LGI1, RAP1GAP2, TRERF1, PLEKHG3, PRR5L, DOCK9, HSPG2, CNNM4, ALDH3B1, ATP1B2,
TGFBR3, FAM186A, DACT3, HLA-DPB2, CARD10, NPNT, RP11-562I5.2, TEX22, FEZ1, ERN1, PNMA8A, DIRAS1, TP53I13, RASA4B, PRRT1, ANKRD29, ZC3H11D, ADCY9, FAM221A, GDPD5, BMS1P10, RAB29, FRZB, DFFA, A4GALT,
SLC7A8, CTD-3088G3.8, AC008746.5, SLC12A4, RP9P, ADAP2, CACNA1B, DENND3, ZNF609, RPL7P1, SEPSECS, SNPH, FAM193B, HSFX2, OLFML2B, AC027682.1, GBP4, DCST1, COL6A4P1, RP5-1028K7.3, ZNF93, RP11-383G6.4, SYT1, ABCD1, RP11-364B14.3,
GDF1, PHACTR2P1, ESRRAP2, RARG, MAST2, MTMR3, CTIF, SFMBT2, INPP5D, TRIM22, GSS, DOK7, LRAT, ABCA2, PTPRC, KALRN, ZNF853, TACC2, TSHZ2, L1CAM, METTL25B, TTC39A, LPIN1, RP3-403A15.5, MARCHF9

Down-regulated or lower (250):
SHLD1, RMDN2, FAM3C, TMEM70, TARS1, FBXW9, RPS27L, DPM1, FZD8, DCC, RPL21P75, TMEM87A, AMD1, ZNF235, SAP25, COMMD4, RP11-345J4.5, CTC-429P9.4, AL031664.1, MRPL33, REX1BD, KGD4, LILRB3, PSENEN, SMIM26,
SRSF8, EPHA7, YARS2, MFAP5, HAUS1, SPCS2, RTEL1-TNFRSF6B, HSPE1, SUV39H2, ZNF480, NXF1, TOMM22, SULT1A2, FNIP1, ATP5F1E, TYW3, TBX15, BEND3, GRSF1, SOCS6, RDH5, NUTM2B, HMGCR, CTD-2583A14.11, RABL2A,
PISD, ZNF383, DDX49, ITPRIPL2, COQ10B, SENP3-EIF4A1, SERF1A, DEPDC1, INSL6, BCS1L, CGRRF1, MGAT1, TM9SF1, TMA7, CC2D1B, SP9, ZRSR2P1, ROMO1, SPDYE9, SSR1, DNAJB12, H2AZ1, CCDC117, SLC67A2, CCR6,
UBLCP1, FSAF1, KDM4A, SYNJ2BP-COX16, DBF4, SPPL3, ZNF518A, SEC61A1, TMEM126B, C11orf42, AC002310.11, NPM1P9, RP11-530A18.1, NDUFA2, UQCRFS1P1, CWC15, SLIRP, COMMD9, HNRNPA0, TAF7, HSF4, ALG1, TP53TG5, NDP, PRDX3,
NOP10, RP11-454L9.2, DDX5, TRMO, SLC35B1, JTB, BORA, ERH, CCNB3, TIMM8B, OSTC, NUDC, GPHRB, MCM9, TOE1, CYP27B1, LA16C-306E5.2, AC006014.8, ENSA, COQ7, SDHAP3, IDI2, PSMA6, ZNF574, UBE2J1,
CYCS, XBP1, SNRPG, MMADHC, NAGK, TSR3, RIN1, LRRC24, EPM2A, ARL2-SNX15, CICP14, CTD-2561J22.2, CEND1, RP5-874C20.8, TPRKB, CENPW, HMGN2, NAT1, SPDYE11, R3HCC1, TFG, ZNF721, TMEM9B, TCAP, NBN,
CDK3, UNKL, MTHFD1L, SLC52A2, HSFX1, ACP4, DNAJA1, AURKAIP1, AMH, TBK1, ATF7IP, FKRP, RCBTB2, PSMA2, SWSAP1, FCF1P2, CCNB1, TXNDC9, MRPL50, ITCH, ZBTB45, ATG5, ZNG1F, DOHH, AP5Z1,
VDAC3, PRDX1, BRICD5, BSCL2, ADM5, MANF, AP1AR, CBX3, RPUSD4, STIL, REC8, AC010970.2, DDIAS, ZNF586, SPCS3, ACTRT3, KANSL2, SERP1, CYP51A1, STAG1, RP11-762H8.2, EIF5, RP4-740C4.5, FANCC, SUGT1,
MED17, FCF1, AFG2B, SNRPB2, DNASE1L2, MXD4, GCSH, UTP18, TAF15, NDUFB2, AC127070.1, ZFP1, RNF7, LANCL2, SKIC8, PRR22, PPP2R1B, MRPL44, NDUFS6, GRIK1, RPF1, RPP30, AC104534.3, LAGE3, NHLH1,
POGLUT1, POP5, ANKRD30BL, NCDN, ZNF410, GAR1, DERL2, VPS36, OVCA2, ZNF10, RP11-505K9.4, NPM2, SEM1, SQSTM1, GNG13, CAPZA2, ABRACL, TIMM13, EXOSC4, LVRN, HNRNPD, TSLIG3B, PBDC1, PIGW, ATP5PF

Study: GSE109369
